FABP2
Homo sapiens, Enrichr library LINCS L1000 CRISPR KO Consensus Sigs

Set type: genes differentially expressed after knockdown, knockout, mutation or overexpression of the named gene
Resource: https://maayanlab.cloud/sigcom-lincs/#/Download

Up-regulated or higher (239):
LTF, YAP1, FUT8, FOLR1, CSRP1, RNPS1, C1QB, RASGRP1, TBC1D4, TCTA, CHI3L1, HSD17B6, C1QA, REXO2, HOXC10, PDGFC, DPM3, AURKAIP1, SNRPB, GJB1, PTTG1, IGFBP2, GATM, LYRM1, KRT8,
COXFA4, CA2, WT1, UGT2B28, CXCL9, DACT1, ACTL6A, ENC1, SERPINE2, ITGAE, LYZ, CEACAM8, GATA6, C2, TMEM106C, PHACTR2, MRPL40, UGCG, CST3, MMP9, SMCO4, SLC30A1, COLEC11, DNAJA3, FST,
DSG2, GGH, HMGB3, HTRA1, SLC27A2, SMAD7, ALOX5, PON2, ELF5, BIK, BASP1, CCL13, HOXA10, RAB32, SRGN, BIRC2, DNAJC15, PLBD1, ASNS, MYBL1, WASF1, KLK6, P2RX5, ALDH7A1, XK,
ALDH8A1, CPB1, POLE2, PLEKHF2, PRDX2, PERP, DEPTOR, BUD31, RBBP8, COMP, FGFR3, NUPR1, CKS2, SOCS1, CLPX, PTPRK, CANT1, TMEM123, DDAH1, ECI1, LAMP5, RPN1, RER1, PLA2G4A, STAB1,
TEX30, FCER1G, MINPP1, YIF1A, C4BPB, COMT, NECTIN3, MT1F, SH3BP4, KRT18, ADO, TMEM87A, RAB8A, POLR2I, IFI30, CCNB1, TACSTD2, SNRNP25, SLC31A2, TMSB15A, HEBP1, GAS6, CCN1, SOCS5, TSPAN6,
NNMT, BTBD3, QPCT, TSPAN5, PLS3, TJP2, PPP2R3C, SERPINI1, SLC12A2, PPARG, CSTA, TYROBP, PCNA, SPINT2, PBK, ST6GALNAC5, CD9, TPI1, CLU, SAC3D1, COMMD4, SGCE, MT1E, SLC20A1, HMGCS2,
PAXIP1, MPC1, SLC39A8, TM4SF1, PUDP, MOSPD1, DBF4, SCGB1D2, RAB1B, DYSF, NUSAP1, MAP7, KCTD5, C4BPA, INHBA, MGAM, MYB, TMPO, EMID1, CXCL10, ATP5MF, SERPINA1, DSE, PRKCZ, RAE1,
KRT7, NAT1, SORL1, PPP1CA, MRPS35, CAPG, EXT1, VCAM1, BMP2K, RGS2, CSF2RB, PCSK6, GLRX2, TMEM176B, MTCL1, STAM, MNAT1, CAPZA2, DYNLT3, AMIGO2, NOTCH2, HPRT1, STK17A, DHCR24, RPA3,
GALNT1, RNASE1, SLC25A13, PLAAT3, LCN2, CFB, BANF1, MAGI2, CHMP6, GNE, MICAL2, BGN, REEP5, CD22, SGK1, RAPGEF5, DEFA4, ARL4A, CCNE2, MAOB, FIS1, GOT1, SOX9, ANPEP, SAMSN1,
EIF1AX, MTMR2, TMEM176A, MRPL49, PDIA3, SLC46A3, BCAM, GALNT3, ARG1, FUCA1, SMC1A, PHTF2, CD320, LRP5

Down-regulated or lower (242):
A2M, ABHD2, ACKR1, ACKR3, ACTA2, ACTB, ACTG2, ADCY2, ADGRG2, ADM, AFF1, AHCYL1, AKAP1, AKR1B10, AOC3, APOD, ARHGAP15, ASCL1, ASRGL1, ATP1A1, ATP1A2, ATP2A2, ATP2B4, B4GALT4, B4GALT6,
BAMBI, BCHE, BCL11B, BEX1, BEX4, BLMH, BPHL, CALCA, CAMK2N1, CAP2, CASP10, CAST, CAV1, CD93, CD99, CDH3, CES1, CFD, CHRDL1, CLCA2, CLEC11A, CLEC2B, CLIP1, CNPY3, COG7,
COL15A1, COL21A1, COL4A5, COL4A6, COLEC12, COPA, CREB3L2, CRK, CRYAB, CSDE1, CXCL5, CYP26B1, DAPK1, DBN1, DDX3Y, DES, DHRS3, DHRS9, DKK2, DMAC2L, DNAJB4, EDN3, EEF1A2, EHD3, EIF1AY,
EIF3E, EIF4B, ELK3, ERAP2, EREG, ESD, ETFB, ETS2, FABP4, FABP7, FAR2, FGB, FGG, FHL1, FLI1, FMO2, FNBP1, FOSL2, FOXN3, GABRP, GLG1, GNA13, GNPTAB, GPM6B, GPR183,
GRB7, HIP1, HLA-B, HNRNPA1, HNRNPA3, HOXA5, HOXB2, HSP90AB1, ID1, IFI44L, IGF2BP3, IGFBP5, IGSF1, IL33, INA, INAVA, ITGA7, IVNS1ABP, KDM5D, KLF6, KYNU, LAMA4, LAMB1, LDB2, LEFTY1,
LGALS9, LMO3, LPAR6, LPP, LRP4, MAP2K6, MAPKAPK2, MBOAT7, MCTP1, METRN, MFNG, MGP, MKNK2, MSMB, MSX1, MX1, MX2, MXRA5, MXRA8, NCK1, NDN, NDRG4, NEBL, NID1, NINL,
NLGN4X, NOTCH3, NPIPB3, NPTXR, NR0B1, NRCAM, NRN1, NTRK2, NTS, NUCKS1, OGN, OLFM1, OLFML3, OPHN1, OPN3, OSR2, P2RX4, PAPSS1, PBX1, PBX3, PCDH8, PCSK1, PCSK1N, PDE4B, PLCB1,
PLP1, PPP1CB, PPP1R1A, PRAME, PSAP, PTHLH, PTP4A3, RAB11FIP1, RAB25, RARRES1, RASA4, RGCC, RGS5, RHOA, RNF144A, ROBO1, RPS4Y1, RPS6KA1, RPS9, RUNX1T1, S100A7, SCG2, SCG3, SCGB1A1, SELENOP,
SERPINB2, SERPINB3, SERPINB9, SET, SFRP1, SLC16A4, SLC26A2, SLC2A5, SNAP25, SORBS1, SPARC, SPOCK1, SRC, SRPX, SRSF1, STX4, TAGLN3, TAOK3, TARBP1, TFF1, TGFBR3, THBS4, TIMP4, TKT, TNC,
TNNC1, TOMM20, TRIM22, TTC3, TUBA1A, TUBB2B, UBA6, UBE2G2, UBE3B, UBR5, UCHL1, USP9Y, VCAN, YBX3, ZFP36L2, ZNF331, ZNF721
